# Neratinib (maleate)_RPMI-7951

Organism: Homo sapiens
Source: Harmonizome dataset Tahoe Therapeutics Tahoe 100M Perturbation Atlas
Set type: drug perturbation
Association: gene-drug perturbation associations by differential expression of gene following drug perturbation
Measurement: gene expression by RNA-seq

Neratinib (maleate) perturbation in RPMI-7951 cell line (Tahoe Therapeutics)

Increased expression (100):
SCD, MT2A, DCBLD2, NRP1, FHIT, ABCA1, LOXL2, IMMP2L, FLNB, PLEC, FTH1, FMNL2, VEGFA, PALM2AKAP2, TXNRD1, KLF7, RAD51B, FTL, AHNAK, PGK1, NAV2, MLPH, WWTR1, ASPH, MAGI2,
RNF213, MAP4, AGAP1, EIF2AK2, SKAP2, MAP4K4, DST, LRMDA, TBC1D5, ANXA2, HDAC9, AVL9, DNAAF9, WARS1, TRIO, TOX2, SPOCK1, ITGB1, IGFBP3, RND3, LPP, PFKP, CDC42BPA, GNPDA1, CLIP4,
LHFPL2, PARP14, ACSL3, ASAP1, ABLIM3, ZNF148, ECE1, YEATS2, RPLP1, KDM2A, ICAM1, OPTN, GSK3B, SETBP1, STAT1, AFAP1, TMEM132D, NPC1, ANK2, PARP4, PARP9, IGF2BP2, ZBTB20, IQCJ-SCHIP1, WWOX,
BACE2, ADAR, MX1, PFKFB3, AFDN, SMYD3, CAMK2D, COL5A1, KCNMA1, FAT1, OSMR, CDCP1, ANKRD11, SLC6A6, SIPA1L3, FOSL1, PLEKHA4, MARK3, MAP1B, TAC4, NFE2L1, FBXL2, SUMF1, CTSL, TGM2

Decreased expression (100):
HSPA5, CXCL8, VIM, TIMP3, COL1A1, HSP90B1, FRMD4A, FN1, FNDC3B, STC1, CEMIP, PCBP3, PDE4D, CDH13, EXT1, RPS27A, PDIA3, GLIS3, SOD2, TMSB10, INTS6, INHBA, UBC, ZSWIM6, TNNC1,
ITGA1, RABGEF1, SPDYA, TGFBI, SPARC, ABL2, CCDC138, RALY, THBS1, EGR1, NABP1, PSD3, SLIT2, VCL, ARF4, GOLGA4, SEC24D, HNRNPA2B1, PDE10A, RBMS3, SNAP25, COPA, SHISA5, COL5A3, PTMA,
LOX, BRIP1, IER3, MBNL1, FNDC3A, COLEC10, SEC31A, TMEM178B, SNX14, HSP90AB1, PEAK1, TOP1, IPO9, SERPINE2, DENND4A, BNIP3L, TGFB1, TFG, CFAP44, HERC4, NFATC2, CALU, KYNU, ZEB1, PGM3,
TAF1D, OXR1, ALCAM, HERPUD1, MAML2, LPCAT2, ARIH1, F3, TFPI2, SEC24A, DNAJB11, TPT1, MAPK6, IL1B, ERRFI1, CANX, CAV1, GLS2, MMP14, ACTG1, NCAPG2, SLC4A7, HMGA2, HLA-B, LINC02798
